CPC009 VCAP 24H-BRD-K51377689-10.0
Homo sapiens, Enrichr library LINCS L1000 Chem Pert

Set type: genes differentially expressed after treatment with a drug or compound
Resource: https://clue.io/

Up-regulated or higher (37):
- AGXT (alanine--glyoxylate aminotransferase)
- ANKRD12 (ankyrin repeat domain 12)
- AP1M2 (adaptor related protein complex 1 subunit mu 2)
- AP3D1 (adaptor related protein complex 3 subunit delta 1)
- ARHGAP25 (Rho GTPase activating protein 25)
- ATG9A (autophagy related 9A)
- BABAM2 (BRISC and BRCA1 A complex member 2)
- BNC2 (basonuclin zinc finger protein 2)
- BUB1 (BUB1 mitotic checkpoint serine/threonine kinase)
- CANT1 (calcium activated nucleotidase 1)
- CASKIN2 (CASK interacting protein 2)
- CD40 (CD40 molecule)
- CD81 (CD81 molecule)
- CEBPD (CCAAT enhancer binding protein delta)
- CLN3 (CLN3 lysosomal/endosomal transmembrane protein, battenin)
- CPNE6 (copine 6)
- CREB3L1 (cAMP responsive element binding protein 3 like 1)
- EIF3M (eukaryotic translation initiation factor 3 subunit M)
- EP300 (EP300 lysine acetyltransferase)
- ERGIC3 (ERGIC and golgi 3)
- ERLIN1 (ER lipid raft associated 1)
- HEBP1 (heme binding protein 1)
- HNF4A (hepatocyte nuclear factor 4 alpha)
- ITGA2 (integrin subunit alpha 2)
- KCND3 (potassium voltage-gated channel subfamily D member 3)
- LOC100170939
- LYRM1 (LYR motif containing 1)
- MBNL2 (muscleblind like splicing regulator 2)
- METTL4 (methyltransferase 4, N6-adenosine)
- MYLK (myosin light chain kinase)
- NOC2L (NOC2 like nucleolar associated transcriptional repressor)
- NPRL2 (NPR2 like, GATOR1 complex subunit)
- NUDT7 (nudix hydrolase 7)
- OXCT1 (3-oxoacid CoA-transferase 1)
- PTK2B (protein tyrosine kinase 2 beta)
- RPAP1 (RNA polymerase II associated protein 1)
- SYNGR3 (synaptogyrin 3)

Down-regulated or lower (29):
ACTL7A, AHCYL2, ATP6V1E1, AUP1, CNOT4, DPF2, FZR1, GPR137, HIC2, HTR2C, HTR3A, IFT74, MTCL1, MTMR1, NOP14-AS1, NPAS2, NR0B1, NR0B2, NRIP3, NUBP2, OXA1L, PRKACA, RB1, SMYD3, SPTAN1,
TAF6, TIMM9, ZNF821, ZNF862
